Set: CRCGN015_MCF10A.WT.HP_24H:O17
Species: Homo sapiens
Database: Harmonizome dataset Carcinogenome Chemical Perturbation Carcinogenicity Signatures
Description: 5-nitroacenaphthene 32.8 um perturbation at 24 h in MCF10A.WT.HP (Carcinogenome)
Set type: small molecule perturbation
Association: gene-small molecule perturbation associations by differential expression of gene following small molecule perturbation
Measurement: gene expression by L1000 assay

Increased expression (12):
ADRB2, SNCA, KCTD5, IARS2, WIF1, ANO10, TRAK2, DENND2D, RALA, COX6A1, BZW2, HPS5

Decreased expression (22):
- TIMM9 (translocase of inner mitochondrial membrane 9)
- BASP1 (brain abundant membrane attached signal protein 1)
- RNF167 (ring finger protein 167)
- TRAPPC3 (trafficking protein particle complex subunit 3)
- TUBB6 (tubulin beta 6 class V)
- ADI1 (acireductone dioxygenase 1)
- CANT1 (calcium activated nucleotidase 1)
- DYNLT3 (dynein light chain Tctex-type 3)
- CNIH1 (cornichon family member 1)
- RTRAF (RNA transcription, translation and transport factor)
- ZNF428 (zinc finger protein 428)
- THG1L (tRNA-histidine guanylyltransferase 1 like)
- ITGB5 (integrin subunit beta 5)
- CLASRP (CLK4 associating serine/arginine rich protein)
- ACTR10 (actin related protein 10)
- AP2M1 (adaptor related protein complex 2 subunit mu 1)
- PPM1F (protein phosphatase, Mg2+/Mn2+ dependent 1F)
- AP5M1 (adaptor related protein complex 5 subunit mu 1)
- RBMX2 (RNA binding motif protein X-linked 2)
- CHPF2 (chondroitin polymerizing factor 2)
- CTDNEP1 (CTD nuclear envelope phosphatase 1)
- SEC61A1 (SEC61 translocon subunit alpha 1)
